Set: S-Adenosyl-L-methionine (disulfate tosylate)_BT-474
Species: Homo sapiens
Database: Harmonizome dataset Tahoe Therapeutics Tahoe 100M Perturbation Atlas
Description: S-Adenosyl-L-methionine (disulfate tosylate) perturbation in BT-474 cell line (Tahoe Therapeutics)
Set type: drug perturbation
Association: gene-drug perturbation associations by differential expression of gene following drug perturbation
Measurement: gene expression by RNA-seq

Increased expression (100):
ERBB2, THSD4, ZMYND8, CEP250, SMYD3, ACACA, HSPA5, PLEC, TRPS1, NCOA3, AHNAK, CDK12, HSPA8, MYH9, IGFBP5, ASPH, HNRNPA2B1, TRAPPC9, ABCC3, SRCIN1, ANKRD36C, EHMT1, NEDD4L, SPTAN1, PRRC2B,
PTPRK, APP, LASP1, HNRNPU, DYNC1H1, ZC3H11A, TRIO, DSPP, INPP4B, GSE1, PARP14, FBXL20, PBX1, SEPTIN9, DIP2C, LRBA, UNC13B, LIMCH1, ELOVL5, AGAP1, HUWE1, KAZN, ADARB1, PPP1R9B, MACF1,
TRPC4AP, YWHAZ, CEMIP, PTK2, ZNF217, EEF1A1, MSI2, LPP, TOM1L1, ALCAM, KIF1A, CTNNA1, EGFR, H1-0, EIF4G1, FNDC3B, UBR5, ITGA3, FAM13A, TENM2, PRRC2A, CANX, CTNND1, DUSP16, DDX60L,
ARFGEF2, LGALS12, MYO5B, SHROOM3, KRT8, SYTL2, RTF2, EZR, SCARB2, TNIK, RNF213, PPP6R3, KDM3A, VCP, CDK5RAP2, IMMP2L, SPTBN1, ST3GAL1, ACTN4, ZHX2, DENND1A, MED13L, VAV3, STIP1, TBL1XR1

Decreased expression (100):
- RPL23 (ribosomal protein L23)
- RPL19 (ribosomal protein L19)
- GAPDH (glyceraldehyde-3-phosphate dehydrogenase)
- YWHAB (tyrosine 3-monooxygenase/tryptophan 5-monooxygenase activation protein beta)
- TMSB10 (thymosin beta 10)
- RPL35A (ribosomal protein L35a)
- HSP90AA1 (heat shock protein 90 alpha family class A member 1)
- MT2A (metallothionein 2A)
- TPT1 (tumor protein, translationally-controlled 1)
- RPS3 (ribosomal protein S3)
- RPL12 (ribosomal protein L12)
- FTH1 (ferritin heavy chain 1)
- ACTG1 (actin gamma 1)
- CALM1 (calmodulin 1)
- PABPC1 (poly(A) binding protein cytoplasmic 1)
- RPL9 (ribosomal protein L9)
- NDRG1 (N-myc downstream regulated 1)
- PTMA (prothymosin alpha)
- RPS19 (ribosomal protein S19)
- RPS8 (ribosomal protein S8)
- IFI6 (interferon alpha inducible protein 6)
- RPS12 (ribosomal protein S12)
- RPL37A (ribosomal protein L37a)
- RPS6 (ribosomal protein S6)
- MYL12B (myosin light chain 12B)
- RPS29 (ribosomal protein S29)
- B2M (beta-2-microglobulin)
- FTL (ferritin light chain)
- RPL11 (ribosomal protein L11)
- RPL37 (ribosomal protein L37)
- RPS17 (ribosomal protein S17)
- RPL34 (ribosomal protein L34)
- RAB7A (RAB7A, member RAS oncogene family)
- RPL31 (ribosomal protein L31)
- UQCRB (ubiquinol-cytochrome c reductase binding protein)
- RPLP0 (ribosomal protein lateral stalk subunit P0)
- PSMB3 (proteasome 20S subunit beta 3)
- PFDN4 (prefoldin subunit 4)
- RPLP1 (ribosomal protein lateral stalk subunit P1)
- S100A9 (S100 calcium binding protein A9)
- ZFP36L1 (ZFP36 like 1 zinc finger CCCH-type)
- SERPINA3 (serpin family A member 3)
- RPL30 (ribosomal protein L30)
- RPL35 (ribosomal protein L35)
- PRR11 (proline rich 11)
- RPL32 (ribosomal protein L32)
- RPS13 (ribosomal protein S13)
- RPL36 (ribosomal protein L36)
- TUBA1B (tubulin alpha 1b)
- RPS14 (ribosomal protein S14)
- POTEF (POTE ankyrin domain family member F)
- TOMM20 (translocase of outer mitochondrial membrane 20)
- RPLP2 (ribosomal protein lateral stalk subunit P2)
- NUCKS1 (nuclear casein kinase and cyclin dependent kinase substrate 1)
- ANKRD12 (ankyrin repeat domain 12)
- RPS24 (ribosomal protein S24)
- PPDPF (pancreatic progenitor cell differentiation and proliferation factor)
- RPL8 (ribosomal protein L8)
- RPS16 (ribosomal protein S16)
- RPL7A (ribosomal protein L7a)
- RPL26 (ribosomal protein L26)
- EGR1 (early growth response 1)
- EIF1 (eukaryotic translation initiation factor 1)
- RPS25 (ribosomal protein S25)
- COXFA4 (cytochrome c oxidase associated subunit FA4)
- DSTN (destrin, actin depolymerizing factor)
- CCNI (cyclin I)
- WSB1 (WD repeat and SOCS box containing 1)
- ENO1 (enolase 1)
- LRRFIP1 (LRR binding FLII interacting protein 1)
- RPL28 (ribosomal protein L28)
- KTN1 (kinectin 1)
- MCL1 (MCL1 apoptosis regulator, BCL2 family member)
- MYL12A (myosin light chain 12A)
- RPS27 (ribosomal protein S27)
- RPS27A (ribosomal protein S27a)
- CHCHD2 (coiled-coil-helix-coiled-coil-helix domain containing 2)
- DYNLRB1 (dynein light chain roadblock-type 1)
- COX8A (cytochrome c oxidase subunit 8A)
- RBM25 (RNA binding motif protein 25)
- ERO1A (endoplasmic reticulum oxidoreductase 1 alpha)
- RPL17-C18orf32 (RPL17-C18orf32 readthrough)
- CBX3 (chromobox 3)
- RPS5 (ribosomal protein S5)
- TPI1 (triosephosphate isomerase 1)
- RPS21 (ribosomal protein S21)
- LUC7L3 (LUC7 like 3 pre-mRNA splicing factor)
- RPL36A (ribosomal protein L36a)
- TMEM165 (transmembrane protein 165)
- PNN (pinin, desmosome associated protein)
- RPL5 (ribosomal protein L5)
- COX4I1 (cytochrome c oxidase subunit 4I1)
- GNAS (GNAS complex locus)
- RACK1 (receptor for activated C kinase 1)
- PFN1 (profilin 1)
- RABGEF1 (RAB guanine nucleotide exchange factor 1)
- SMC4 (structural maintenance of chromosomes 4)
- MIEN1 (migration and invasion enhancer 1)
- S100A6 (S100 calcium binding protein A6)
- RPL27A (ribosomal protein L27a)
